Organism: Homo sapiens
Source: Enrichr library RNAseq Automatic GEO Signatures Human
Set type: genes differentially expressed between conditions of a GEO RNA-seq study

Up-regulated or higher (250):
ACAD11, ACLY, ACSL1, ADH5, AKAP12, ALDH7A1, AMN1, ANKHD1, ANKHD1-EIF4EBP3, ANKRD12, ANKRD13D, ANKRD17, ANKZF1, AP000769.1, APP, ARHGAP29, ARHGAP35, ARHGEF26, ASPM, ATP6V1B2, ATRX, BFAR, BFSP1, BKGD, BMPR1B,
BRD10, BRI3, BSDC1, BTG1, BUB1B, BUD13, CALD1, CAMK1D, CANX, CCDC74BP1, CCNG2, CCNL1, CCT7, CCT8, CENPF, CEP104, CFAP36, CFDP1, CHD2, CHD5, CHIAP2, CHP1, CIT, CKAP2, COMT,
CORT, CREBBP, CREBRF, DBP, DHRS7, EEF2KMT, EIF3A, EP400, ERBIN, EZR, FAM107A, FBXO25, FGF23, FTH1, FTL, GIGYF2, GMFB, GNPTG, GOLGA4, GPAT3, GPATCH11, GRAMD4P3, GTPBP2, HIP1, HLA-V,
HNRNPA3P6, HSP90B1, HSPA1B, HSPA4, IBTK, IDH3B, IGF2R, INTS6, IPMK, ITSN2, JAK2, JMY, JOSD1, KDM5B, KIF14, KTN1, L3MBTL1, LAMA5, LAMC1, LAMP1, LENG9, LMAN1, LRP6, LSS, MAFF,
MAN2B2, MAP3K4, MAU2, MCM8, MCTP1, MED14, MGA, MGME1, MIA3, MTND1P23, MTND4P12, MTRNR2L1, MTRNR2L10, MTRNR2L11, MTRNR2L12, MTRNR2L4, MTRNR2L6, MTRNR2L8, MXI1, MZT1, NCALD, NCBP3, NCOA6, NCOR2, NDUFS7,
NEGR1, NEU1, NOVA2, NPC2, NRAS, NRP2, NSD3, NUMA1, OPTN, PALD1, PARD3, PATL1, PAXBP1, PBX3, PCNX1, PDGFA, PER2, PER3, PFDN2, PFN1P2, PGPEP1, PHC3, PHF3, PIP4P2, PJA2,
PKMYT1, PKP4, PLXDC1, PMEPA1, PNISR, PNRC1, POGZ, POLR3GL, PPIG, PPM1G, PRPF38B, PRXL2C, PSPN, RASA2, RB1CC1, RBL2, RGPD6, RHOQ, RP11-1023L17.1, RP11-113I24.1, RP11-123C21.2, RP11-12A20.7, RPL19, RPL26, RPL35,
RPL36A, RPL9, RPP40, RPS25, RPS9, RSRC2, RSRP1, RUMY1, SARS1, SAT1, SBNO1, SCD, SCG2, SFMBT1, SH3BP5, SHMT1, SHOX, SHOX2, SLC17A5, SLC2A4RG, SLC30A3, SLC38A2, SLC43A2, SLC4A1, SLC4A7,
SLCO1A2, SLF2, SMARCA4, SMG6, SMIM14, SPAG9, SPATS2L, SQSTM1, SRGAP1, SRPK2, ST8SIA1, SYF2, TACC1, TCEAL9, TFIP11, THOC3, THRA, TIPE1, TKT, TLCD2, TMCC1, TMED5, TNRC18, TOB2, TOP2A,
TPX2, TRIM38, TRIM5, TSLIG1, UBR5, UFL1, UIMC1, UQCC6, VMP1, WAC, WASHC2A, WASHC2C, WHR1, YPEL2, YY1AP1, ZBTB44, ZC3H6, ZFAND5, ZNF302, ZNF347, ZNF354B, ZNF397, ZNF496, ZNF558, ZNF714

Down-regulated or lower (250):
ADIPOR1, AKT2, ALG13, AMD1, AMOTL2, ANKLE2, ANKRD20A7P, ANKRD36, ANKRD37, ANKRD49, APC, APTX, ATAD2, ATP5F1E, ATP5PB, BCLAF1, BRCA2, BRIP1, BUB3, C12orf43, C19orf12, C5orf34, CALM1, CALML4, CASP8,
CAV1, CAVIN2, CCT5, CDC6, CENPQ, CENPU, CHRNA5, CINP, CIRBP, CLSPN, CNTD1, COL3A1, COMMD5, COX18, CRBN, CSE1L, CTRL, CYB5R3, CYB5R4, DCTN1, DDX18, DDX46, DERL2, DHFR, DHX9,
DIP2B, DNAJA1, DNAJC30, DNTTIP2, DTL, DYNLL2, EBNA1BP2, EEF1E1, EI24, EIF5AL1, EMG1, EMP1, ESCO2, ETNK1, EXOSC6, FAM107B, FAM111B, FAM120C, FBXO11, FERMT1, FKBP3, FRG1BP, FSAF1, FSCN3, FSIP2,
FUS, GABPB1, GEN1, GK5, GMPS, GOLT1B, GPX8, GTF2H2C_2, GTF2IP4, H1-3, H3-3A, HAUS1, HDX, HHIP, HLTF, HMGB1, HNRNPA3, HNRNPC, HNRNPD, HNRNPDL, HNRNPM, HNRNPR, HOMER1, IFT70B, IL6ST,
IRAK1BP1, JPT2, KHK, KPNB1, LDHA, LIMA1, LRRC4C, LYAR, MAPKAP1, MCM10, MCM4, MCM7, MIMS2, MOCS2, MORF4L1, MPC2, MRPL57, MRPS17, MT-ATP6, MT-ATP8, MT-CO1, MT-CO2, MT-CO3, MT-CYB, MT-ND1,
MT-ND2, MT-ND3, MT-ND4, MT-ND4L, MT-ND5, MT-ND6, MTATP6P1, MTND2P28, MYCBP, NDFIP1, NDUFC2, NDUFS1, NECTIN3, NFE2L3, NME1, NOP56, NOP58, NR2F2, NT5E, NUP205, OGFOD1, PABPC1, PCNA, PDE3B, PDE8A,
PDE8B, PEX26, PGBD4, PGK1, PHKG2, PHLDB2, PHYKPL, PITPNA, PNO1, POLE3, PPIA, PPIF, PRCP, PRKDC, PSMA7, PSMD1, PSMD12, PSMG2, PYROXD1, RAB5IF, RAD51AP1, RANBP1, RAP1B, RAPH1, RBM3,
RBMS1, RC3H2, RCHY1, RCN2, RGPD8, RGS5, RIF1, RNASEH2C, RNF146, RP11-181C21.4, RP11-231C14.4, RP11-617J18.1, RPS7P11, RRM1, RRP15, RWDD2A, SACK1A, SEMA3C, SFPQ, SFXN1, SIAE, SKP1, SLC30A9, SMAGP, SMC2,
SNX5, SNX6, SOCS4, SPOUT1, SRRD, SRSF2, SRSF3, SRSF5, SRSF6, STAB1, STAT2, STMN1, SULT1B1, SYNCRIP, TAF15, TCP1, TIMM8B, TMEM167A, TMEM167B, TMEM259, TOMM20, TOMM40, TOPORS, TPM3, TTC19,
TTC31, TUBA1C, TXNDC17, U2SURP, UAP1, UGCG, USP1, UTP20, UTP4, VRK1, WDR20, WTIP, XPA, XRCC2, XRCC5, YME1L1, YWHAB, YWHAQ, YY2, ZBED5, ZC3HAV1, ZNF606, ZNG1A, ZNG1C, ZWINT

Set: Pharmacophore Nanoscale Discover Self-Delivering GSE154323 3
Study: GSE154323
